# CPC018 PHH 24H-ouabain-10.0

Organism: Homo sapiens
Source: Enrichr library LINCS L1000 Chem Pert
Set type: genes differentially expressed after treatment with a drug or compound
Resource: https://clue.io/

Up-regulated or higher (35):
AHCYL2 APEH ARHGAP22 ARHGAP33 ATG12 ATP6V0A2 BAIAP2 BBIP1 CD4 CD8B CEP104 CYP2R1 CYP4F11 DNPEP DPT EIF2B3 EN1 FKBP1A GYG2 HNRNPR IKBKE IPO7 KCNN4 LRFN4 LRRC15
MOCS2 NRG1 PLSCR3 PRDM16 S100A13 SBSPON TGFB2 TMEM131L UTP25 ZNF512B

Down-regulated or lower (59):
ABCC3, AKT3, ALDH7A1, ALDH9A1, ALDOA, ANKRD12, ARHGAP11A, ATP2A2, ATP7A, BMAL1, BNC2, C14orf93, C6orf62, CALM1, CANT1, CASKIN2, CBLL1, CCDC33, CCHCR1, CCL18, CCL5, CD47, CD81, CLEC1B, CLN3,
CPNE6, DCP1A, DLEC1, DNASE2, DPY19L2P2, DRD1, EHMT1, ELAVL4, EP300, EPRS1, ERGIC3, EYA2, FAM163A, FYN, GNG5, GRN, H2AC11, HBS1L, KNOP1, LEPR, MISP, MYCBP2, PIGB, PIK3C2B, PLEKHH3,
PMM2, POLG2, RAI14, RRN3, SNX6, TEF, TMEM231, USP14, ZDHHC6
